Gene set: CINK-4
Species: Homo sapiens
Database: Enrichr library LINCS L1000 Chem Pert Consensus Sigs
Set type: genes differentially expressed after treatment with a drug or compound
Resource: https://maayanlab.cloud/sigcom-lincs/#/Download

Up-regulated or higher (245):
GFOD1, CTH, PUM3, ACAT2, ID4, DHCR7, SLC6A1, OSBPL1A, ATF3, SNRPD1, SLA, TM4SF1, BGN, ZIC1, PUDP, CRABP1, NCALD, KRT10, PROM1, CHL1, FASN, HMGCS1, GGCT, SCG2, KHDRBS3,
CDH2, SMCO4, RSL1D1, EIF4EBP1, POSTN, ACLY, DDIT4, LAPTM5, ME1, SNX7, KRT14, IER2, S100A10, RBP1, IDI1, TIMM9, GAP43, TKT, BHLHE41, TF, ELOVL5, PDGFRA, ABLIM1, MSX1, PIR,
S100B, SCGB2A1, EMC8, NFIB, CHAC1, LAPTM4B, AP1S2, COTL1, FBP1, NOP16, MCTP1, LGALS9, FCGBP, AK4, MFAP5, NSG1, NME1, SOX9, MMP7, KLK6, TMED3, SALL1, CST1, AGT, OXA1L,
EHD4, DKK1, PSPH, RFTN1, HSPA5, NUPR1, PWP1, LY6H, BCAT1, ATF4, SLC25A32, KRT23, KIF1A, KLK5, FOXG1, LIPG, SLC2A3, ID2, ZFP36L1, GSDME, S100A7, FJX1, NDUFAF4, CX3CL1, TYRP1,
EN1, PITPNC1, PSMB8, DDIT3, PTPN6, TDG, PHLDA1, CTSZ, SRPX2, RET, PRR7, DOK5, GABRP, PODXL, FOS, PYCR1, IFI44L, NFKBIA, SRPRB, ADM, PTPRN2, DLK1, ANK2, ID3, TCEAL9,
SDF2L1, SLC4A4, DDX21, KLK10, PALMD, ASCL1, TMEM45A, SQLE, PLAAT3, PSMA7, PRKCQ, LYN, SCD, USP14, DAAM1, GLDC, MLLT11, FGL2, HAMP, MT1G, EEF1D, TIMP3, CDK5R1, HTRA1, ARHGDIB,
NIP7, PNO1, BZW1, ASS1, SLC7A5, FABP7, ASRGL1, SPRY2, PAH, MRPS18A, HMGCR, MT1H, APOC2, PPARG, CCNC, MSMO1, TUBB2B, ICAM2, CYBA, NES, RGS4, SPRY4, CBFB, GADD45B, ATF5,
CX3CR1, ECM1, CYB561, PIPOX, CD14, GALNT6, CSNK1A1, F3, PLEKHB1, FADS2, PLAT, CXCL8, MT1HL1, PLIN2, SERPINB5, PCOLCE2, HNMT, MXRA5, MRPS10, CYP51A1, THBS1, PLP1, HSPA2, TOMM20, NSDHL,
ACKR3, PLK2, CD69, CXCL12, CDC20, CXCL14, RBM34, HILPDA, PTRH2, KLK7, INSIG1, BBOX1, GSTT1, KRT16, FERMT2, LCP1, ELF5, SLC47A1, PMM2, MRPS16, COX4I1, SLC3A2, ASNSD1, CEBPB, TMEM97,
MT2A, ENOPH1, CALML5, PMP2, CLIC1, PTX3, EIF5, SOX10, NRN1, SCG5, ODAM, BPHL, IER3, SYNJ2, SLC7A1, TUBB2A, MAFB, GAL, AHNAK2, TNFAIP3

Down-regulated or lower (243):
KCNS3, APLP2, SLC35E2B, GYPA, GPNMB, EIF1AY, TSPAN13, PLCL2, KIF20A, KANK2, ACAA1, ZDHHC17, SFTPD, NBR1, PLXNB2, PRKCZ, IRF7, MN1, CD55, KDM5D, TPR, RERE, CYBRD1, TNNT1, CTNNA1,
NIT1, KDM3B, CFD, MAP7, SERINC5, FKBP4, TCF4, TOP2A, ZBTB18, PILRB, EIF2AK1, NEK7, TRANK1, CBX7, SLC1A1, CHN1, CPOX, HMG20B, NR4A2, AFF1, RSRP1, CBLB, CAMSAP2, ARNT2, NCAPG,
COL15A1, OFD1, ESPL1, LUM, TNS1, MXI1, TMEM106B, FUCA1, ECT2, SEMA3C, NBPF10, PINK1, KIF11, NDNF, SLC6A8, CSGALNACT1, TTK, NELL2, ITM2C, EZH1, TENT4A, HMMR, OPN3, CYP4B1, CYFIP2,
NEO1, SLC26A2, RPS6KA5, SNAP25, NCOA2, TIMELESS, PLAGL1, MED23, DLGAP5, TRIB1, DES, SLC24A3, PIAS1, LMOD1, SYNE2, NOTCH2, GABARAPL2, SRSF1, MAGEA3, TGFBI, C1QTNF3, UBR7, CTSB, SMC4, DDB2,
CADM1, KLHDC2, CCNB1, USP21, FZD2, CKS2, LRP10, TUT4, XK, NCOA1, ANKRA2, C2CD5, SLC16A6, GOLGA8A, SLC4A1, WNT5A, TGM2, CENPF, MARF1, SYT1, ZBED5, BTBD3, SLC25A37, FGFR3, PIK3CA,
RFX5, PTGDS, CKB, TMEM131, NDC80, GZMA, MKRN1, MBOAT7, LANCL1, HSD17B4, FAXDC2, SNRNP200, CAMP, KIF23, DCAF6, RPS4Y1, TXNIP, CENPE, NUMA1, AHSP, ADIPOR1, CALCOCO2, MME, PSIP1, ACKR1,
PPP3CB, TPM2, CCNG2, MAGEB2, PHTF2, KIF14, ZNF638, MRTFB, PDE10A, MICAL2, FIS1, RNF10, SELENBP1, TMEM50A, DNAJA3, ASPM, FAM8A1, SFTPA2, TRRAP, GNAI1, KHNYN, PCP4, NDRG3, PHIP, SEC14L1,
SNX13, COL4A5, ATF7IP, SPARC, IL6, PIP5K1B, RAB5B, JCHAIN, PRC1, SFTPB, EPB42, SHC1, CKAP2, TLE4, CUL4B, AUH, SMARCC2, MAGEA6, RAD51AP1, SORL1, CALCOCO1, MIS18BP1, PCNA, FBLN1, SLC38A1,
HBB, CEACAM6, CRYM, FOXO4, GALNT12, FGFR2, KAT2B, PPOX, PKD2, SELENOP, SFTPC, SMC3, HBP1, TSC22D1, EXOC7, PCMTD2, CLDND1, RACGAP1, ENPP2, PBXIP1, NEMP1, RUBCN, SSX1, ULK1, AHR,
PLPP1, SVIL, WDTC1, PFKM, KRT18, AQP1, ALOX5, RAB40B, CDK19, ERBIN, OSR2, ALAS2, ALDH5A1, CPA3, CENPU, CDIPT, BRD8, SCGB1A1
